Gene list: LJP006 HME1 3H-NVP-TAE684-1.11
Species: Homo sapiens
Database: Enrichr library LINCS L1000 Chem Pert
Set type: genes differentially expressed after treatment with a drug or compound
Resource: https://clue.io/

Up-regulated or higher (84):
ABHD4 ADA ADD3 ALDH6A1 ARID5B ATF3 BCL6 BTG1 C1R C7 CBR3 CDC42BPA CDKN1B CDKN1C CEBPD CHI3L1 CHL1 CHN2 CPE CSGALNACT1 CXCL12 CYP1B1 DDX17 DPP4 DSE
EFNA1 EGR1 EPAS1 FAM13A FBLN1 FOSB FOXN3 GAS1 GBP2 GDF15 GPNMB HERPUD1 HSPA6 IGHM ITM2A KDM3A KRT7 LPIN1 MAN1C1 NCOA3 NEU1 NFIB NFIL3 NFKBIA NID2
NLGN4X NR2F2 NR4A2 NUPR1 OBSL1 OGT PAPSS2 PDE1A PEG10 PLA2G2A PLAGL1 PLCB4 PNRC1 PTPN13 QPRT RARRES1 RBPMS RGS2 SCNN1A SEMA3C SERPING1 SIK1 SLC12A2 SLC38A1 SLC38A2
STOM SULT1C2 TCIM TFPI TMT1A TSC22D1 TSC22D3 TXNIP WIPI1

Down-regulated or lower (58):
ACTR2, ADRB2, ATP1B1, AZU1, CCND1, CCNE2, CDC25A, CDCA4, CDK5R1, CTSG, CYP2A6, CYP2B7P, DCK, DUSP14, EHD1, EMP1, ESR1, ETS1, F3, FEZ1, FOSL1, G0S2, GADD45B, HAS2, HOXA10,
HPGD, IL1B, JAG1, JUN, KRT5, LMNB1, LTF, MAP2K3, MAT2A, MICAL2, MYBL1, NEDD4L, NOP16, PDGFA, PNMA1, PNP, PPIF, PTX3, RPL23, RRS1, S100A11, SACS, SDC4, SERPINA1, SLC1A4,
SLC7A1, SMAD7, SPINK5, TGFA, TLR4, TMEM158, TUBB6, UGDH
